Pdcd2 Dedicated 40S Us5 GSE151094 1
Homo sapiens, Enrichr library RNAseq Automatic GEO Signatures Human

Study: GSE151094
Set type: genes differentially expressed between conditions of a GEO RNA-seq study

Up-regulated or higher (250):
RP11-577H5.5, MEX3C, DTD1, ABCB6, IFNAR1, SKP2, ARHGAP18, ISOC2, MXD3, MCRS1, WWP1, SEC11C, GPR180, P2RY6, DENND1B, SPRED1, PCDH17, CUX1, STK17B, ENTPD7, SLC39A6, RBM45, KIF2A, RPL12, LRRC58,
ATP11C, ZNF512B, RIMS1, WBP1LP6, BST2, DCP2, SLC16A6, TMEM129, KRT17P7, IFIT1, SSX13P, USP30, USH1C, DNAH17, AC012314.4, FRS2, TYW3, FGF23, RPL10, KLHL13, ADM2, RAB22A, LASP1, THEM4, RPL41,
PCBD1, SRM, TGFBR1, FUOM, AC012314.3, PDE9A, AC012314.1, NXPE3, POU3F2, MLX, SEPTIN8, CDRT4, UCP2, RRP15, TAF13, NLK, TCEAL8, FAM217B, NEK7, MESD, ABCB10, CILK1, SLC7A11, SCML2, BTN3A2,
PHACTR2, LMO3, LYN, SUB1, IREB2, SOCS2, PCBP1, GPR161, GYG2, PLEKHA3, UBXN2A, MT-CO3, CBX6, FOXC1, RP11-134F2.8, ZNF511-PRAP1, FAM81A, CCDC167, DNAJC10, PSAT1, MTMR6, WARS1, CH507-9B2.1, GALNT11, C5orf15,
TMTC3, SORBS2, GNA13, EIF3L, DESI2, DIP2B, CREG1, BRI3BP, DOP1A, SGPP1, CAP2, WFDC1, ANO6, NQO1, PRKCI, MAP4K5, PPP6C, FKBP4, MT2A, STX16-NPEPL1, MSANTD4, GNB4, ADARB2, PI15, RPS6KA3,
EDF1, KIF20A, COXFA4, APOBEC3C, ATP6V1G1, G6PD, SERF1B, WBP2, TSPAN3, CD83, ALDH3A1, ATP6V0C, EIF2A, NES, CRELD2, HLX, ATP1B3, AXL, GARS1, ADGRG6, HPDL, GTF3C6, COX20, TYMP, NPTX1,
TGFB1, ATG2B, TCEAL9, YAP1, RP11-277I20.2, CPEB4, NIPSNAP1, LIG3, ERG, CRIPT, RP11-540D14.8, SEC22B, NEDD9, MPST, BTF3, LGSN, E2F8, DNAJB11, RP11-325O24.5, DEPDC1, MTND5P28, SMIM13, GNAQ, SEL1L, MAP2K6,
RAB5C, SLC25A11, RPS10-NUDT3, UTRN, AC012314.5, AC012314.6, IL15, RPL32P29, SESN3, SERINC1, LRRC75A, MXRA8, ATRN, MT-CO2, AP000687.1, PEMT, SLC25A6, ATP11B, IMPA1, KSR1, CTC-575D19.1, EML5, AGGF1, SNCA, ASNS,
PCGF3, DCXR, CKAP2L, NUPR1, BACE2, TCTN3, C6orf120, AC093616.4, OR4F13P, TLL1, TNRC6B, SH3BGRL3, ABHD17C, TSC22D1, FPGT, TMX4, RAVER2, UST, MT-ND3, EXT2, CDC50A, TMED5, DHX33, PPP2CA, CNIH4,
GPX8, CPNE3, ANAPC5, SCML1, VWA8, IPO4, ETV4, EIF3CL, MYC, CCSAP, PDCD2, HERPUD1, MANF, CDC73, POP7, AC012314.2, PTP4A1, ALDH1L2, MED4, CKAP4, CH17-5A7.1, LEPR, RP11-566K19.12, AASDHPPT, OSTM1

Down-regulated or lower (250):
ACE2 PTPRQ SMPD3 ITGA5 DCBLD1 DPYD MSLNL CMKLR2 SLC26A6 AKR1B1 TMBIM6 ARHGAP45 RP11-1070B7.3 STRIP2 PSG7 LAMB3 OTOGL SPATA9 RAPGEF4 CASP4 PCSK9 SLC7A8 SAMD11 UGT1A6 HMOX1
P4HA1 CSPG4 FGFR3 ANGPTL4 CD70 LMBRD2 RHBDL1 CPM CFB SLC29A3 PTPRM BCL6 C4BPA BICDL1 SMAD6 STK17A AHNAK2 SESTD1 RP11-542C16.2 KRT13 EMP1 RAB27B HEATR5A FHL1 KBTBD11-OT1
C3 SLC12A3 KIRREL1 CFI GAD1 SPINK5 VASN F3 HSPB3 MEX3D ADGRG2 JPH1 MFAP5 ABCG2 JUNB ATOH8 GPRC5A HHIPL2 COL15A1 MUC13 KIFC2 TPBG CAVIN4 TIMP3 CCN5
COL3A1 STAT5B COL12A1 PSAP FBN1 RAET1E PTPRU TNFSF9 S100P NPC1 IFRD1 ZDHHC9 ELF3 DST MITF PTGS1 SDR16C5 TINCR RP11-1280N14.3 SLPI GLP2R CLIP4 ENOX2 FOLR1 SEL1L3
FGF2 CMAHP PLIN2 DOCK2 IL20RB SLC34A3 TGFBI NCEH1 MC1R STS CREG2 COL4A5 TXNDC16 ACKR3 LMAN1L ARHGEF28 GRIN1 CTC-295J13.3 ZDHHC11 E2F7 DDX60L PERP PLAU BMP6 DUSP5
TRGC1 TEKTIP1 C17orf78 RBMS2 ADGRG1 TBX20 PSG9 C8orf44-SGK3 CLDN7 MICAL2 PLPP3 ERLIN1 FGFBP1 FN1 CLU TTC17 DNMT3B DKK1 AC006042.8 GRN ITGB8 PSG1 RPS24P17 MKRN9P KCNK1
CICP7 KLF4 CRYBG1 PSG11 TTLL3 CRYGN COL4A6 HKDC1 STAC2 MGP SPOCK2 CPLX3 GCOM1 MYO7B TSPAN8 PGBD5 VCL TMC5 CD109 ATP8B4 SLC39A10 CES1 EDNRA PDIA5 PLAUR
CASP9 OR2W6P RP11-544M22.13 MICALL2 CDKN1A CELSR3 RIOK3 KRT17 PRRG1 H4C16 SLC39A8 NEK10 SPP1 LAMA3 CCNE2 LMTK1 PLAC8 CYP19A1 SCN1A NPB HEG1 TUFT1 ADGRG3 TNFAIP1 DNER
MSMO1 CRACDL SPINK13 NOG VTN ID1 ADM PSCA TLE6 RNF149 HOXD10 STEAP4 ABCC3 PSG5 SLX1B GTF2H2B SLC25A24 SLC7A2 MTURN ACTC1 OTULINL C11orf86 NUP62CL SDC4 GAB2
CEACAMP10 MMP12 DUSP2 PITPNM3 FZD4 TMEM41B RYR2 LMO7 PTGR2 UNC5B PSG4 HEY1 COL25A1 FOXF2 PEX6 SERPINB7 MGLL HSD17B6 CD68 SFMBT2 ANKRD27 HLA-DMA CDKN2B LINC03040 ZNF8-ERVK3-1
